BRD-A37735495_2-[(chloroacetyl)(4-fluorophenyl)amino]-N-cyclohexyl-2-pyridin-3-ylacetamide_A549_6.0_h_10.0_um
Homo sapiens, Harmonizome dataset LINCS L1000 CMAP Signatures of Differentially Expressed Genes for Small Molecules

Set type: small molecule perturbation
Association: gene-small molecule associations by differential expression of gene following small molecule perturbation
Measurement: gene expression by L1000 assay

Increased expression (91):
HTRA1 TRIB1 PRKCI NDRG1 FOSB RUBCNL APOD AZGP1 INSM1 HSPA1A 1060P11.3 P4HA1 DSP CTSK EGFL6 OBSL1 HSD17B2 ANGPTL2 VEGFA HLA-DQB1 COMP DDIT4 KRT19 MZB1 TSC22D3
CPE SCG5 RFX5 NPRL2 MOK G0S2 SH3BP5 FOS THBS2 ST18 MYL9 ATF3 CTH CCND2 JUN ATP2A3 NPC1 XIST PTN MAP1LC3B H3C10 GAS6 DEPTOR GPNMB ST14
COL8A2 TGFB3 PXMP2 INHBA HLA-DQA1 RCBTB2 EMILIN1 INSIG1 RGS1 KDM3A PTGS2 CX3CR1 COL6A2 HCAR3 EGR1 STC1 COL11A1 MMP9 TIMP2 COL16A1 AGAP1 MAFF PMAIP1 HMOX1 HSPA6
FCGBP BACE2 GALNT6 PXDN CLEC11A FMOD HK2 TMEM45A PADI2 TCF4 GADD45A CCL4 TPBG SLC2A5 ASS1 CADM1

Decreased expression (76):
ACSL5 AKR1C3 ARL6IP5 ASPH ATP6V0E2 BAMBI BRD3 CA12 CBR3 CCL2 CCNA2 CDC45 CHPT1 CIRBP CLU CRIP1 CSGALNACT1 DDX3Y DKK1 EIF4B ELK3 ELP1 GATA2 GRB14 GRIA2
GRWD1 HEXIM1 ID1 ID2 IL6ST KIAA0232 KRT7 LIMS1 LMO2 LY75 LYZ MEGF9 NACC2 NEDD9 NMI NRIP1 PCGF2 PDLIM5 PIP4K2B POLE2 PON2 PRKACB PRKAG2 PRKCA PRPF4
RAB11A RARRES1 RHOB RPA3 RPIA RPL27A RPS6KA1 RRS1 SACS SEC23A SERPINE2 SLC25A46 SNRPE SUV39H1 TACC3 TCIM TESC TGFBR2 TMX4 TNFSF10 TXNDC9 UPK1B WFDC2 ZBTB18 ZNF106
ZNF185
